# PGF

Organism: Homo sapiens
Source: CM4AI KOLF21J CRISPRi Gene Perturbation Atlas, Harmonizome

Up-regulated genes (225):
ABCA10, ADAM29, ADAM33, ADAMTSL2, ADGRV1, ALDH3A1, ALDH8A1, ANKRD55, ANO3, ANXA1, ARHGAP15, ARHGEF33, ARR3, ASPM, ATF6B, ATP10B, AZIN2, BCL2A1, BFSP1, BTNL2, C10orf120, C16orf54, C19orf73, C1orf105, C1QTNF2,
CABP7, CACNA1S, CCDC198, CCNO, CD27, CD300LF, CD38, CD80, CDH3, CEP295NL, CFAP47, CFAP90, CIMIP3, COL6A5, CORO6, COX6A2, CSAG3, CSTL1, CX3CL1, CXCR5, CXorf58, CYP4F12, DACT3, DCAF12L2, DENND2D,
DLX3, DNAAF8, DPF2, DRP2, EFHB, EFNA1, EIF2AK1, EIF3CL, EIF4EBP1, ELK1, EPM2AIP1, ERI2, FAM110D, FAM229A, FAM78A, FCMR, FCRLB, FGF5, FLT4, FOXE3, FRK, FUT5, GALE, GASK1A, GATA1,
GBP4, GCSAM, GFAP, GGACT, GINS3, GNB5, GOLGA6B, GPAT3, GPD1, GPR35, GPR61, GPR85, GRID2IP, GSG1, H2AC13, H4C14, HBQ1, HCLS1, HIC1, HLA-DOB, HLA-G, HOXB2, HSBP1L1, IFI35, IGSF6,
IL17D, ITIH4, ITLN2, KIZ, KLHL41, KLHL9, KLK9, LAMA4, LDHC, LGALS4, LGALS7B, LGSN, LOC128125816, LOXL4, LYL1, LYPD5, MADCAM1, MAGEL2, MAP1LC3B2, MARCOL, MESP2, MISP, MOB3C, MORN5, MPL,
MS4A15, MSX1, MTMR11, MUSTN1, NAPSA, NARS2, NCAPD3, NKRF, NME9, NT5DC4, NTRK1, OLFM3, P2RX2, P2RX3, P2RY2, P2RY6, PCDH12, PCDHA2, PCDHGA3, PDE6C, PEBP4, PF4V1, PIGZ, PITX2, PNPLA5,
PPP1R14C, PRDM5, PRKRA, PRR18, PRSS50, PRSS8, PSCA, PSD2, PSMD12, PSORS1C1, PTK6, PYHIN1, RAB40A, RASA4, RDH8, REXO5, RPL3L, RPP38, RTBDN, RWDD3, SAP25, SCN5A, SDS, SEC14L6, SENP3,
SERPINA11, SERPINI1, SHBG, SIAH3, SLA2, SLC12A2, SLC17A7, SLC23A3, SLC25A20, SLC39A5, SMIM18, SOAT2, SOST, SP7, SPATA2L, SPATA46, SPHK1, SPOPL, SPRR2F, STOML1, STRIT1, STYXL2, SULT2A1, SUN3, TBPL2,
TBX20, TENT5C, TFEB, TIGIT, TIPE2, TLR3, TPPP2, TSGA13, TSKS, TSPAN8, UBE2N, UCHL3, VSTM2A, WDR97, WNT11, XCL1, XCR1, XPNPEP2, YRDC, ZC3H11D, ZNF37A, ZNF467, ZNF471, ZNF648, ZNF792
